Organism: Homo sapiens
Source: Enrichr library LINCS L1000 Chem Pert
Set type: genes differentially expressed after treatment with a drug or compound
Resource: https://clue.io/

Up-regulated or higher (65):
COL2A1, SHMT2, SFN, IFITM1, FAR2, SARS1, NEBL, CXCL13, ACOT7, TSC22D3, CSTA, SELENOP, CD44, PMAIP1, CD37, KYNU, PSAT1, PCK2, MTHFD2, SEMA5A, SLC7A11, IER5, KLF6, ASNS, ADIRF,
ABHD6, AQP9, SERPINI1, NCK1, ANO10, TMEM176B, COL3A1, SLC1A4, DDIT3, SLC3A2, EDNRA, IFITM3, HTATIP2, VDAC1, CAPG, TRIB3, HMOX1, EPAS1, KCNJ2, MGLL, FCER1G, CPS1, EIF4EBP1, CLU, S100P,
DNASE1L3, SLC27A2, ADGRG2, FBN2, MFAP3L, ENPP2, ARHGEF2, KLF5, CEACAM6, CRISP3, MMP9, PHGDH, DDIT4, LGALS3, TSPAN4

Down-regulated or lower (42):
PLAT ADAMTS1 ENO2 BNIP3 NPTX2 SUCO CCL20 C7 SINHCAF CFLAR EVL PLOD2 CXCL8 INSIG1 SRSF7 MMD PRAME HS3ST1 RRM2 SLC19A2 TNFSF10 BNIP3L RBP1 MATN2 KDM3A
TNFAIP3 LRIG1 AREG KLK11 CEBPZ CD200 ZBTB18 DEPTOR EFEMP1 TIAM1 PRDX4 SFRP1 ENAH SLC39A14 CCL2 F2RL1 LEF1

Gene list: LJP005 HA1E 24H-neratinib-10
